xylazine-4066
Homo sapiens, Harmonizome dataset CMAP Signatures of Differentially Expressed Genes for Small Molecules

Set type: small molecule perturbation
Association: gene-small molecule associations by differential expression of gene following small molecule perturbation
Measurement: gene expression by microarray

Increased expression (97):
ABCC3, ACAA2, ADAM20, AFF3, AIF1, ALOX5, ANKH, APP, AR, ARHGAP44, ATP9B, BATF, BAZ2A, BBC3, BMP4, CACFD1, CD200, CD6, CD80, CES3, COPG2IT1, CREBBP, CSF1R, CTNND2, CYP2B7P,
DDX11, DENND1C, DGCR8, DHRS9, DIAPH1, DKFZP434C153, DPF3, DSG3, EMC3, FASN, FCGR3B, FGF16, FUT7, FXYD2, GLB1L, GP1BA, GPRC5B, GRM7, HIF3A, IL1RN, ING4, INO80B, KLHL11, KLHL4, LIG3,
LILRB3, LRIG1, MAPK11, MC1R, MIOS, MTRF1L, MYF5, MYH14, NF1, NKX2-1, ODAD2, PAPPA2, PBXIP1, PEAK1, PIK3R3, PIPOX, PLCD1, POU3F2, PPARD, PPP2R1B, PRKG2, PRLH, PRX, PTPRU, RAP2B,
RFX2, RPS14, RRP12, SIRAL2, SKAP1, SLC12A4, SLC35C1, SOCS3, SPACA9, SRSF7, SULT2B1, TAGLN3, TAOK2, TBX1, TNFRSF25, TP53, TPP1, TPSAB1, TSC2, TSPAN8, VIPR2, ZNF334

Decreased expression (98):
- CPLANE1 (ciliogenesis and planar polarity effector complex subunit 1)
- AGMAT (agmatinase (putative))
- CORO2B (coronin 2B)
- COX6A2 (cytochrome c oxidase subunit 6A2)
- CDIP1 (cell death inducing p53 target 1)
- CCDC102B (coiled-coil domain containing 102B)
- EGR2 (early growth response 2)
- CASS4 (Cas scaffold protein family member 4)
- OSMR (oncostatin M receptor)
- KIFC3 (kinesin family member C3)
- TCEAL2 (transcription elongation factor A like 2)
- CLCN6 (Cl-/H+ antiporter 6)
- SIX3 (SIX homeobox 3)
- ASPHD1 (aspartate beta-hydroxylase domain containing 1)
- ZNF268 (zinc finger protein 268)
- HTR1D (5-hydroxytryptamine receptor 1D)
- LOC100129648
- LY6G5C (lymphocyte antigen 6 family member G5C)
- B3GALT4 (beta-1,3-galactosyltransferase 4)
- CCDC198 (coiled-coil domain containing 198)
- OR12D2 (olfactory receptor family 12 subfamily D member 2)
- CNN1 (calponin 1)
- OXCT2 (3-oxoacid CoA-transferase 2)
- SCN1B (sodium voltage-gated channel beta subunit 1)
- TNFRSF11B (TNF receptor superfamily member 11b)
- LTC4S (leukotriene C4 synthase)
- NNAT (neuronatin)
- OR2F1 (olfactory receptor family 2 subfamily F member 1)
- MGP (matrix Gla protein)
- FBXO31 (F-box protein 31)
- KDM8 (lysine demethylase 8 (putative))
- CPNE7 (copine 7)
- MBL1P (mannose binding lectin 1, pseudogene)
- PARP8 (poly(ADP-ribose) polymerase family member 8)
- DLK2 (delta like non-canonical Notch ligand 2)
- KIAA0894
- MTCP1 (mature T cell proliferation 1)
- HIRA (histone cell cycle regulator)
- PARP3 (poly(ADP-ribose) polymerase family member 3)
- ZNF222 (zinc finger protein 222)
- LY6D (lymphocyte antigen 6 family member D)
- HSPA1L (heat shock protein family A (Hsp70) member 1 like)
- CREB5 (cAMP responsive element binding protein 5)
- LY6G6C (lymphocyte antigen 6 family member G6C)
- ZMAT4 (zinc finger matrin-type 4)
- SCGB2A2 (secretoglobin family 2A member 2)
- LRRC2 (leucine rich repeat containing 2)
- ADAM2 (ADAM metallopeptidase domain 2)
- H2AC15 (H2A clustered histone 15)
- MRAS (muscle RAS oncogene homolog)
- ZNF529 (zinc finger protein 529)
- SRD5A3 (steroid 5 alpha-reductase 3)
- SGK2 (serum/glucocorticoid regulated kinase 2)
- CHRNA2 (cholinergic receptor nicotinic alpha 2 subunit)
- NPPB (natriuretic peptide B)
- DIO3 (iodothyronine deiodinase 3)
- PDE6B (phosphodiesterase 6B)
- FAM120C (family with sequence similarity 120 member C)
- SCGB2A1 (secretoglobin family 2A member 1)
- GLS2 (glutaminase 2)
- PODXL2 (podocalyxin like 2)
- C3AR1 (complement C3a receptor 1)
- PLXNB3 (plexin B3)
- INO80D (INO80 complex subunit D)
- ARR3 (arrestin 3)
- CHRNA10 (cholinergic receptor nicotinic alpha 10 subunit)
- ZNF862 (zinc finger protein 862)
- CYB5R2 (cytochrome b5 reductase 2)
- TRAC (T cell receptor alpha constant)
- ASTN1 (astrotactin 1)
- LIME1 (Lck interacting transmembrane adaptor 1)
- ERO1B (endoplasmic reticulum oxidoreductase 1 beta)
- CFH (complement factor H)
- MYOZ3 (myozenin 3)
- CACNG1 (calcium voltage-gated channel auxiliary subunit gamma 1)
- H1-3 (H1.3 linker histone, cluster member)
- RBFOX1 (RNA binding fox-1 homolog 1)
- ACE (angiotensin I converting enzyme)
- ABL2 (ABL proto-oncogene 2, non-receptor tyrosine kinase)
- VWA1 (von Willebrand factor A domain containing 1)
- CCZ1 (CCZ1 vacuolar protein trafficking and biogenesis associated)
- URGCP (upregulator of cell proliferation)
- TPCN1 (two pore segment channel 1)
- SLC5A2 (solute carrier family 5 member 2)
- EIF2AK2 (eukaryotic translation initiation factor 2 alpha kinase 2)
- MUC3A (mucin 3A, cell surface associated)
- FRS3 (fibroblast growth factor receptor substrate 3)
- NOL4 (nucleolar protein 4)
- LENEP (lens epithelial protein)
- TBKBP1 (TBK1 binding protein 1)
- MAP6D1 (MAP6 domain containing 1)
- MMP9 (matrix metallopeptidase 9)
- CES1 (carboxylesterase 1)
- BTF3P11 (basic transcription factor 3 pseudogene 11)
- ARHGEF26 (Rho guanine nucleotide exchange factor 26)
- RAPSN (receptor associated protein of the synapse)
- PMCHL1 (pro-melanin concentrating hormone like 1 (pseudogene))
- TNRC6B (trinucleotide repeat containing adaptor 6B)
